Organism: Homo sapiens
Source: Enrichr library LINCS L1000 Chem Pert Consensus Sigs
Set type: genes differentially expressed after treatment with a drug or compound
Resource: https://maayanlab.cloud/sigcom-lincs/#/Download

Up-regulated or higher (244):
ACP5, ACSL1, ACTA1, ACTN2, ADH1B, ADIPOQ, AKAP9, AMDHD2, ANO1, APOD, AQP3, ARHGDIB, ARID4B, ARL3, ARPP19, ASPM, ASPN, ATP2A1, ATP6V1D, AUTS2, BCAT1, BCHE, BET1, C1QA, C1QB,
CALHM2, CAMK1, CCL4, CCN2, CCNA2, CCNB1IP1, CD320, CDC20, CDH5, CEP57, CKM, CNN3, COG7, COL11A1, COL3A1, COL5A2, COLEC12, COMP, COQ8A, COX7A1, CPM, CRIP2, CYC1, CYP1A1, CYP2E1,
DAAM1, DCTN3, DEPP1, DLK1, ECI2, EDN1, EFEMP1, EFHD1, EFNB2, EFNB3, EIF1AY, ELOVL5, EMX2, ENC1, ENG, ENPP2, EPHB2, EPN2, F2R, FABP4, FAM3C, FIS1, FOXA1, FOXG1, FUT9,
FXYD6, G0S2, GADD45G, GALNT1, GAS1, GIMAP4, GIMAP5, GIMAP6, GNAS, GNG10, GOLM1, GPM6A, GPRC5B, GPX1, GRB14, GREB1, GRIA2, GSTA4, GSTO1, GSTT2, HDAC5, HDGFL3, HNMT, HOPX, HOXB2,
HSD11B1, IER2, IFITM1, IFITM2, IFITM3, IGFBP2, KANK1, KDM5D, KIFAP3, KLHL41, LDLRAD4, LHFPL6, LOX, LRIG1, LRRC17, LY96, LYRM4, LZTFL1, MAGED2, MAGEH1, MECOM, MEF2C, MEIS2, MPPED2, MREG,
MRPL16, MRPS16, MRPS2, MRPS28, MRPS35, MSX1, MT1E, MT1G, MT1H, MT1HL1, MT2A, MYH3, MYL2, MYO6, MYOZ2, NCALD, NDUFB6, NDUFS4, NEK7, NMT2, NRN1, NUPR1, NXN, NYNRIN, PALMD,
PCK1, PDE2A, PDGFRA, PDLIM3, PDLIM5, PEG10, PEG3, PLA2G2A, PLBD1, PLPPR1, PODXL, PPP2R3C, PRKAR1A, PSMA6, PSMB6, PSMB8, PSMD8, PSMG2, PTCH1, PTGIS, PTP4A3, PXDC1, QKI, RAB33A, RAB38,
RAPGEF4, RASA1, RBM3, RBM48, REEP1, REV3L, RFTN1, RGCC, RGS10, RIN2, RNASE1, RPS4Y1, RPS5, RPS6KA2, RRS1, SAR1B, SASH1, SCGB1A1, SCGB2A1, SCNN1A, SCYL3, SERPINF1, SFRP4, SGPL1, SHROOM2,
SLC1A3, SLC25A11, SMAD7, SORBS1, SOX11, SPAG16, SPARCL1, SPON1, SPRY1, SRGN, TAGLN, TCF4, TCTA, TGFB1I1, TMED7, TMEM231, TMEM258, TMSB15A, TNF, TNFSF10, TNIP1, TNNC2, TNNI1, TNNT1, TOGARAM1,
TPM2, TRIB2, TRIP6, TSPAN12, TSPAN9, TSPYL4, TYROBP, UBL3, UFSP2, USP18, VAMP5, VPS51, WASHC4, WASL, ZBTB16, ZEB1, ZNF277, ZNF292, ZNF586

Down-regulated or lower (248):
ABCC1 ABCG2 ABHD5 ACLY ADAM28 ADD3 ADGRG2 ADH5 ADM AFP AHNAK2 AKR1B1 AKR1B10 AKR1C1 AKR1C2 AKR1C3 ALDH1A1 ANXA1 APLP2 APOB APOH ARHGEF18 ARTN ASS1 ATP1A1
AZU1 BAG3 BMP2 BMP4 CA2 CACNA2D2 CALML3 CDC42SE1 CDCP1 CDH1 CDKN1A CEMIP CES1 CFD CGA CHST15 CIAO3 CLC CLCA1 CLTB CMPK1 COL14A1 COL9A3 CPA3 CPE
CPQ CRABP1 CRYAB CST1 CST4 CTNNB1 CTSE CX3CR1 CXADR CXCL1 CXCL12 CXCL14 CXCL5 CXCL8 CYB5R2 CYBA CYP4B1 DBN1 DEFB1 DHRS9 DKK1 DMBT1 DNAJC6 DSG3 DSP
EAF2 EDN3 EIF5 EIF5A EPS8L3 FAM162A FCGBP FERMT1 FGA FGB FGD6 FGG FKBP9 FLT3 FTH1 FYB1 GMPS GPX2 GREM1 GSR GSS GSTM3 HACD3 HEATR1 HHEX
HLA-DOB HMOX1 HOMER3 HS3ST2 HSPA1A HSPA4 HSPA6 HSPB8 HYAL1 HYOU1 ID1 IGSF1 IGSF3 IKZF1 IL17RB INA IPO13 IQCB1 IRAK3 ITGA3 ITGA6 ITPR3 JAK1 KCNJ15 KCNJ16
KRT14 KRT19 KRT5 KRT8 KRT81 L1CAM LAMA3 LAMC2 LGALS4 LPIN1 LRP8 LTF LY75 LYN MAFB MAGEA3 MAL MAOB MAP7 MBOAT7 MICALL2 MINDY1 MKNK2 MMP7 MOXD1
MPO MXRA5 MYO1B NBPF10 NDNF NDRG1 NEBL NEFM NELL2 NOSIP NTRK2 ODC1 PAK1 PAX5 PBX3 PCDH9 PCP4 PDZK1 PDZK1IP1 PHLDA2 PIK3C2B PLCXD1 POPDC3 PPL PRNP
PTHLH PVALB RASA4 RBM34 RBM39 REG1A RFX5 RGS2 RGS5 RHOF RNASE2 RNF128 ROBO1 S100A10 S100A12 S100A8 S100A9 SCAND1 SCG2 SDC4 SEL1L3 SELENBP1 SELL SERPINA1 SERPINA3
SERPINB1 SERPINB5 SERPINE2 SFN SGK1 SH3BP5 SLC25A37 SLC35F2 SLC38A1 SLC6A14 SORD SPINK1 SPINT2 SRSF6 STC1 STEAP3 STS STUB1 STXBP1 SULT1A2 TCF7 TCN1 TF TFF1 TFRC
TGFA TLR2 TLR4 TM4SF4 TNFRSF10B TNFRSF11B TOB1 TP53 TP53I3 TPBG TPD52L1 TPO TRIM29 TSPYL5 TST UXS1 VCL VNN1 VPREB3 XPO7 YWHAZ ZC3HAV1 ZNF423

Gene list: Demeclocycline
